Organism: Homo sapiens
Source: CM4AI KOLF21J CRISPRi Gene Perturbation Atlas, Harmonizome

Up-regulated genes (252):
THPO, CCNO, TBXT, ZC3H11C, PCDHGB4, HGF, DEUP1, MOGS, GPR35, ERICH6, ADPRH, GJD3, BLTP3A, TMEM265, PKDREJ, PRAP1, TRIM59, CNDP2, AGXT2, STRC, PDF, TTBK1, LTBP2, SPDYE6, PTPRQ,
RBMXL2, INHBC, GBP4, MEIKIN, LOC124904942, SCEL, OLFML1, DNAJC5B, PCDHGA2, RICTOR, FAM177B, BBS5, HTR3E, PXMP4, SEMA3G, TEX19, GALNT3, STK36, JSRP1, TTLL13, GUCY2D, KCNJ3, LGI4, WDR87, CYSRT1,
CLPSL1, GPRC5A, ALK, C2CD4D, KLHL33, PCDHB1, KLHL6, EDAR, KCNU1, MAFA, CELF6, ZNF99, PERP, KCNT1, GAPDHS, SLC10A5, CCNI2, CDHR4, TTR, H2BC1, SLC26A9, PPY, CHI3L2, LY86, EPN3,
USP32, DPH2, GALR3, TBC1D26, AWAT2, FCGR2A, PI16, WFDC6, CLDN34, PWWP3B, UFSP1, AANAT, SCGB3A1, SERPINB4, TTC22, CCDC17, CPA2, CBLN2, NMBR, GPR20, AP1M1, NKAPL, NUDT8, AWAT1, ANKRD61,
UBE2U, MCTP1, KCNMA1, PCDHB4, CFAP210, CD38, H3C4, TPRN, NLRC3, CIMAP1B, DEFB134, CIMAP2, PYCR1, PCDHA3, TMEM52B, C3orf80, CD81, CDC42BPG, SP5, UNC45B, NGB, IMPG2, C18orf63, FSCN2, ALDH2,
TMEM132E, CRLF2, KLHL30, MYO19, RGS19, MCU, MYO16, UBR7, BPIFB1, IL17B, ZNF570, KRTAP21-1, SAFB, VWC2L, PCDHGA9, UBE2L5, ZCCHC17, TMEM138, FAM228A, TNFSF15, SERF1A, USP54, CD200R1, TEKTL1, ZNF20,
ATXN3, NPTX2, IRX4, GLYATL1, RS1, ZNF541, EGR2, GAL3ST1, H4C15, LRRTM4, TNC, LYPD5, ZNF831, ZCCHC12, MMP3, ALPK2, PDE6C, ZPLD1, TP63, VWC2, CPA5, UBXN2B, PGM2, LEP, CSDC2,
HSPB6, GCSAM, MMEL1, SETSIP, NPR3, SPRR1B, NTSR2, PGR, ADRB1, OR56B1, PCDHGB1, RTBDN, CST9, KLK11, CLTRN, HOXD3, SCGB1A1, CATSPERQ, PIGZ, RESP18, SCT, OXER1, MMP10, PCARE, CFHR3,
FAM162A, STAB1, NIPSNAP3A, SLC25A41, MEIOSIN, LOC124903233, LRRC15, COLEC10, NUTM2D, FAS, CELA3B, GALNT9, MOG, SCRG1, COL12A1, GBP2, TMEM255A, ADGB, TCF23, IDO2, SUPT20HL1, PVRIG, TOP1MT, LMX1B, LILRB3,
GJC2, OCM, HMGCR, CAGE1, CYP26B1, CTAGE15, BRI3BP, PCDHGB3, FAM3D, ZNF398, C11orf42, XKRX, RGS8, IL25, CST6, ROBO4, DRC4, PPP1R36, SPACA7, MSH5, IFNL4, GDNF, PHF24, IL4I1, SDS,
CDCP2, CYP2E1

Silenced gene: ATOH7
